Gene set: isopropyl alcohol_rattus norvegicus_gpl341_gse1888
Species: Rattus norvegicus (genes given as human orthologs)
Database: Harmonizome dataset GEO Signatures of Differentially Expressed Genes for Small Molecules
Study: GSE1888
Link: http://www.ncbi.nlm.nih.gov/geo/query/acc.cgi?acc=GSE1888
Set type: small molecule perturbation
Association: gene-small molecule associations by differential expression of gene following small molecule perturbation
Measurement: gene expression by microarray

Increased expression (596):
ABCC1, ABCD1, ABI2, ACADL, ACADM, ACO2, ACOT7, ACSL5, ACTA1, ACTC1, ADARB1, ADD3, ADGRE5, ADGRF5, AGER, AGTR1, AHCY, AJUBA, AKR1B1, ALAD, ALS2, ANKRD1, ANP32B, ANPEP, ANXA1,
ANXA2, ANXA4, ANXA5, ANXA8, AOC3, AP2A2, AP2B1, APP, AQP1, AQP5, ARF1, ARID1A, ARL6IP5, ARPC1B, ARPC2, ATF4, ATG12, ATP1A1, ATP1B1, ATP1B3, ATP2B1, ATP5F1D, ATP5PB, ATP6V1A, ATP6V1C2,
AURKB, AZIN1, BICD2, BMP4, BMP6, BMPR2, BPTF, BRI3, BST2, BTG2, BZW1, C1R, C3, CA2, CA3, CACNA2D1, CADM1, CALCRL, CALD1, CALM1, CALU, CANX, CAPRIN1, CAPZB, CAV1,
CCDC47, CCDC80, CCN2, CCN5, CCNL1, CCT2, CCT3, CCT7, CD151, CD36, CD48, CD59, CD93, CDC42EP1, CDC50A, CDH11, CDIPT, CEACAM1, CEBPD, CERS2, CERT1, CFAP20, CHD4, CHP1, CHUK,
CIAO2B, CLDN7, CLIC3, CLK1, CLTA, CLU, CNN3, COA5, COL15A1, COL1A2, COL4A1, COL4A2, COL5A1, COL5A2, COP1, COPB2, COPG1, CORO2B, COX7C, CP, CPE, CPSF7, CRIP2, CROT, CS,
CSNK1D, CTNNA1, CTSA, CTSC, CTTN, CWC15, CXCL12, CXCR4, CYB5A, CYB5R3, CYBB, CYP2E1, CYTH2, CYYR1, DAPK3, DAZAP2, DBP, DCAF7, DCAKD, DDB1, DDOST, DDX17, DDX39A, DEGS1, DEK,
DHX30, DHX9, DKC1, DKK3, DNAJA1, DNAJA4, DNAJC10, DOCK9, DPEP1, DPT, DPY30, DPYD, DSP, DSTN, DUSP1, DUSP14, DYNC1I2, DYNLL1, ECE1, EDNRB, EEF1B2, EFR3A, EHD2, EIF2S2, EIF3C,
EIF4A1, EIF4A2, EIF4G2, EIF4G3, EIF5, ELK3, EMCN, EMP1, ENPEP, ENTR1, EPAS1, EPB41, EPB41L2, EPCAM, EPHX1, EPS15, ERG, ERGIC2, ESAM, ETS1, EXT1, EZR, F11R, FAM111A, FAM120A,
FAT1, FBLN5, FBN1, FH, FHL1, FILIP1L, FKBP1A, FLII, FLNB, FLOT1, FLOT2, FLVCR2, FMO1, FMO3, FNDC3B, FOXP1, FSTL1, GAA, GCNT2, GIT2, GJA1, GLIS2, GLS, GLTP, GLUD1,
GLUL, GNAI3, GNAS, GNB2, GNB4, GNL3, GOLM1, GPAT4, GPX3, GRN, GSTA4, GUCY1A1, GUCY1B1, H2AJ, H2AZ1, H3-3B, HADHA, HADHB, HBA2, HBB, HCFC1R1, HDAC7, HDGF, HIP1, HIPK2,
HK1, HMGCS1, HNRNPA3, HNRNPAB, HNRNPF, HNRNPH1, HNRNPU, HSD17B4, HSP90AA1, HSP90AB1, HSPA13, HSPA5, HSPA8, HSPD1, HSPH1, ID1, ID3, IDH2, IER2, IFITM2, IFT20, IGF1, IGF2R, IGFBP3, IL33,
IL6ST, ILK, INPP5F, INSIG1, ISCA1, ISYNA1, ITGA8, JPT1, KANK2, KANK3, KAT2B, KCTD10, KDELR1, KDM5B, KDR, KHDRBS1, KIF13A, KIF1C, KLF10, KLF2, KLF4, KLF9, KMT5A, LAMA2, LAMC1,
LAMP1, LBH, LHFPL6, LIMD1, LIPE, LMO4, LMO7, LPL, LSM12, LTBP4, LXN, LYN, MACF1, MAGI3, MAGT1, MAP4K4, MAPT, MCAM, MCAT, MECOM, MED17, MGLL, MOSPD1, MPZL1, MRPL17,
MSMO1, MTCH2, MTDH, MTMR11, MTMR2, MUC1, MYBBP1A, MYCBP2, MYH10, MYL9, MYO1B, MYO1C, NCK1, NCKAP1, NDFIP1, NDRG4, NDUFS5, NEDD4, NEK7, NHERF2, NISCH, NKX2-1, NOS2, NR1D1, NR2F2,
NUDC, NUMB, NXF1, OAZ1, OGN, OGT, OLFML3, OXR1, PABPC1, PAFAH1B1, PAIP2, PBX3, PCDHGA1, PDGFA, PDIA3, PDIA6, PDPK1, PEA15, PER2, PGAP2, PGK1, PHF20, PI16, PICALM, PIEZO1,
PIGR, PJA2, PLAGL1, PLEKHA1, PLOD2, PLPP3, PLS3, PMEPA1, PMM1, PMP22, PNKD, PNP, PNPLA2, PODN, POLR2G, POSTN, PPP1CB, PPP1R11, PPP1R12A, PPP2CA, PPP3CA, PPP3R1, PPP4R2, PRELP, PRKCI,
PRMT1, PRPF40B, PRR14, PRX, PSAP, PSMC2, PSME3IP1, PSME4, PTGER3, PTGFRN, PTPN11, PTPRS, PXDN, PXN, RAB10, RAB11B, RAB28, RAB2A, RAB5C, RAB7A, RAF1, RAI14, RAMP2, RAN, RAP1A,
RASA1, RASL10B, RBM5, RBM8A, RDX, REEP1, RETREG3, RGS2, RHEB, RNASE4, RNF14, RNF181, RNF7, RPL3, RPL6, RPL8, RPS24, RPS27A, RPS6, RRAS2, RTN4, SAR1A, SCAF11, SCN3B, SCN7A,
SCPEP1, SDCBP, SDHA, SDHB, SDHC, SDHD, SEC11A, SEC62, SEMA3C, SEPTIN11, SEPTIN2, SEPTIN4, SEPTIN8, SERBP1, SERP1, SERPINB9, SERPING1, SFPQ, SFT2D1, SFTPA1, SFTPC, SGTA, SH2B3, SH3BP5L, SIPA1,
SKAP2, SKP1, SLC25A36, SLC25A5, SLC3A1, SLC44A2, SMURF2, SNRNP70, SNRPC, SNX3, SOCS5, SON, SPARC, SPCS1, SPCS2, SPOCK2, SPON1, SPTLC1, SRP72, SRPRA, SRPRB, SRPX, SRRM2, SRSF11, SRSF2,
SRSF3, SRSF5, SRSF6, SS18, SSH3, STARD7, STK17B, STMN1, STXBP6, SULT1A1, SUMO2, SV2B, SWI5, SYNE1, SYNJ1, TAB2, TAL1, TARDBP, TAX1BP3, TBC1D14, TBC1D2B, TBCA, TBX3, TCF21, TF,
TGFBR3, TGM2, TGOLN2, THBD, TIMP2, TIMP3, TJP1, TM9SF2, TMA7, TMCC2, TMED2, TMED4, TMED7, TMEM100, TMEM50B, TMT1A, TMTC3, TNC, TNS1, TNS3, TOB2, TPM1, TPM3, TPM4, TRA2A,
TRA2B, TRAK2, TRAPPC3, TRIB2, TRIM35, TRIM41, TRIO, TRMT1, TSLIG3C, TSPAN14, TSPAN5, TSPAN8, TTC3, UBE2H, UCP2, UFM1, UIMC1, UQCRFS1, USO1, USP46, USP8, VEGFA, VGLL4, VIPR1, VPS28,
VPS35, VSIG10, WBP1L, WIF1, XPC, XPO1, YBX1, YTHDF2, YWHAG, YWHAQ, ZBTB4, ZC3H11A, ZCCHC24, ZFR, ZFYVE19, ZMIZ1, ZMPSTE24, ZMYND11, ZNF180, ZNF384, ZNF513
